Organism: Homo sapiens
Source: Harmonizome dataset Carcinogenome Chemical Perturbation Carcinogenicity Signatures
Set type: small molecule perturbation
Association: gene-small molecule perturbation associations by differential expression of gene following small molecule perturbation
Measurement: gene expression by L1000 assay

Increased expression (30):
P4HTM PLSCR1 UBQLN2 SMIM40 LCN2 INPP4B CCDC85B FZD7 ABCC5 GSTZ1 CHMP6 SQOR SMARCD2 CSK NOTCH1 NUDT9 CYCS IKZF1 ABHD6 WDTC1 VGLL4 IQGAP1 LOC122526780 IKBKE CCNF
NMU ETFB CAPN1 BLVRB JPT1

Decreased expression (27):
- MAPK13 (mitogen-activated protein kinase 13)
- TUBB6 (tubulin beta 6 class V)
- PPP2R3C (protein phosphatase 2 regulatory subunit B''gamma)
- ZMIZ1 (zinc finger MIZ-type containing 1)
- OXA1L (OXA1L mitochondrial inner membrane insertase)
- MAP7 (microtubule associated protein 7)
- CHMP4B (charged multivesicular body protein 4B)
- BLCAP (BLCAP apoptosis inducing factor)
- NVL (nuclear VCP like)
- STAT1 (signal transducer and activator of transcription 1)
- GNAS (GNAS complex locus)
- LDHD (lactate dehydrogenase D)
- YME1L1 (YME1 like 1 ATPase)
- ANKRD10 (ankyrin repeat domain 10)
- CCNB2 (cyclin B2)
- ZNF586 (zinc finger protein 586)
- ARID5B (AT-rich interaction domain 5B)
- RRP12 (ribosomal RNA processing 12 homolog)
- PEG10 (paternally expressed 10)
- EIF5 (eukaryotic translation initiation factor 5)
- HLA-DMA (major histocompatibility complex, class II, DM alpha)
- AFF4 (ALF transcription elongation factor 4)
- CCNB1 (cyclin B1)
- GDAP1 (ganglioside induced differentiation associated protein 1)
- PDHX (pyruvate dehydrogenase complex component X)
- NAALAD2 (N-acetylated alpha-linked acidic dipeptidase 2)
- MTRR (5-methyltetrahydrofolate-homocysteine methyltransferase reductase)

Gene set: CRCGN012_HEPG2_24H:L09
tryptophan 10.0 um perturbation at 24 h in HEPG2 (Carcinogenome)
